Screen: Cell-essential genes in RT112/84
Species: Homo sapiens
Database: BioGRID ORCS
Description: To identify gene hits at an FDR < 0.05, ORCS estimated FDRs for the CERES Avana dataset using customized gold-standard positive and negative sets of genes. The custom positive set included genes essential in at least 90% of cell lines in both the CERES Avana dataset (PMID:29083409) and the 10 lines included in Bertomeu et al. (PMID:29038160). The custom negative set included genes essential in zero cell lines from one of the two datasets and in <=10% of the other dataset.
Cells: RT112/84 (Bladder Carcinoma)
Setup: Timecourse, 21 Days
Phenotype: cell proliferation
Library: Avana (CRISPRn, knockout, Cas9)
Format: Pool, negative selection
Genes scored: 17670
Analysis: CERES
Hit criterion: Score.2 (FDR) < 0.05
Study: Meyers RM (2017), PMID 29083409

Hits (1864):
POLR2L, RAN, WEE1, PCNA, SNRNP200, WDR82, SS18L2, RPL23, PAFAH1B1, RPL12, CDC45, PSMB3, POLR1C, TBC1D3C, PSMD7, PSMB6, PSMA3, SARS1, GINS2, TXNL4A, AIRIM, NIP7, EEF2, RPL37, TRMT112,
DDX49, TOP2A, RACK1, LRR1, DPAGT1, SPC24, PSMA1, ANKLE2, MED11, PRPF8, BUB3, EIF2S1, RPL11, YARS2, TUBB, CHMP6, LONP1, CCT3, PCBP2, UTP4, TBC1D3H, MYC, ATP6V1B2, VPS25, POLR2A,
KIF11, RPAIN, CDCA8, POLR2J, LSM2, MASTL, RPS20, PSMA6, PRMT5, RPA1, INTS11, SBDS, FARSB, TRAPPC1, PPWD1, DYNLRB1, DDB1, MAK16, ATP6V1F, HAUS1, KPNB1, SNRPB, RNPC3, SCAP, ZMAT2,
RPP21, MCM7, CDC16, SF3A1, PRPF19, NARS1, POLR3A, NCBP2, SUPT6H, POLR3H, PELP1, PSMG4, RRM1, RPS15A, AFG2B, CSNK2B, DBR1, CDC27, RPL4, CDC123, PRELID1, ELP3, TAF1C, MED8, PHF5A,
CRCP, COPB1, NUDT21, DDX56, CCNA2, CCT4, CDC20, CDK7, TUBGCP2, WDR18, TAMM41, SRSF7, POLR2B, SNRPF, LUC7L3, RPS29, RSL24D1, RBM22, CARS1, SRBD1, BUD31, DNAJC17, SF3B4, EIF4A1, SF1,
ZPR1, CHAF1B, TXN, PSMB4, CENPW, NUP43, FAU, SRSF2, RPL18, KIF18A, CIAO3, ANAPC11, POP5, CPSF4, SNRPD1, POLR2I, GINS1, RUVBL1, CDK1, PDCD2, ARL2, NELFB, AARS1, TIMELESS, IMP3,
NOL9, WDR74, ESPL1, PSMD14, RPS11, ORC6, U2AF2, TSR1, CIAO1, GEMIN5, DTL, MMS22L, TARS1, PCBP1, POLE2, COPG1, SNRPD2, SMU1, SDE2, MARS2, ZNHIT2, ATP6V1G1, NEDD8, RFC3, PSMD6,
BUD23, METTL16, RPS8, NCAPG, UTP3, ETF1, POLR3K, COPS6, PMPCB, SF3B5, RPS9, AURKB, CDC7, CLNS1A, PFDN2, BRF2, KIF23, MIS18A, NACA, QARS1, POLR2E, RAD9A, DDX41, RPL7A, TIMM10,
RPP40, SNAPC1, YKT6, MARS1, USP5, CCND1, PRPF38B, SFPQ, EIF1AD, ALG2, RPL35, DHX8, RCC1, RPS16, MTREX, THOC7, RPS19, RUVBL2, DHX37, POLD3, PSMA2, NOP58, SF3A2, GPN2, YARS1,
NOP56, RPLP2, CHORDC1, DARS1, SUPT5H, SNRPE, BIRC5, CDC23, SOD1, DHX33, RABGGTA, CPSF1, SAE1, DUT, MTOR, RPS6, ATP6V0C, ELP6, PAK1IP1, RPL19, XRCC6, RPL9, SNRPA1, NDC80, RNGTT,
XAB2, DAD1, DHDDS, POLR3B, SF3B3, RPL14, VCP, WDR75, ALDOA, POLR2D, PLK1, CHERP, RPS3, NEDD1, RPL24, RRM2, CLTC, NOL10, HDAC3, FBL, DCTN6, ARMC7, TINF2, COPA, PSMB5,
WDR7, PDRG1, UBR4, PPP2R1A, ELOB, RFC2, RBM25, PSMD13, WNK1, LYRM4, XPO1, ELP5, GGPS1, INTS9, RPL26, WDR43, RPL8, DDX55, MED30, ELL, MAD2L2, PCF11, OSGEP, UTP15, SNAPC2,
EXOSC8, POLR2C, H3C15, URB1, KARS1, CENPK, ATP6V0B, TMED7, PSMD4, CHMP2A, SNRNP25, RPL10A, TCP1, HSPE1, RFT1, ROMO1, CHEK1, EXOSC6, EIF3A, CDC5L, PMF1, CNOT3, WDR77, FNTB, GET3,
SNAPC5, INTS3, HARS1, SENP6, HNRNPK, RPL5, SAP30BP, ACTR8, PRPF31, UBE2N, NOP10, RPL32, SPOUT1, MRTO4, TRRAP, NUS1, CTCF, SF3B1, PSMA5, TOMM40, MDN1, EIF3B, CAPZB, SMC2, CDAN1,
LSM3, TAF6, ANAPC2, YJU2, TMA16, THOC1, TBCB, RACGAP1, HSPA9, UBL5, RMP64, TOMM22, KTI12, LTO1, HAUS5, NUF2, EIF3G, RPS12, VMA22, CEP43, SEH1L, DDX47, TRIAP1, NOP9, RPL27,
SNW1, TANGO6, RPS25, NFS1, RPL17, SPCS3, EIF3CL, SRSF3, PPP1R10, ECT2, SLC39A7, RAD21, MCL1, ERH, MRPS23, HYOU1, CENPN, ANAPC4, GPN1, UTP20, INTS5, CDK9, NAE1, MED1, PSMD3,
MCM5, NOC3L, INTS6, NUP133, TRNT1, HSPA5, RSL1D1, SMG6, CHMP5, CWC22, TERF2, USP36, MRPL21, RPL3, UFM1, NSMCE1, RPL27A, EIF5, RPA3, THAP1, PUF60, NUDC, TRAPPC4, AK6, SHQ1,
ACTR2, PRPF6, EIF3H, LETM1, FCF1, RPA2, DONSON, UBTF, NOP16, CDT1, RBM14, MRPL57, PWP2, PRPF38A, XPO5, EIF3E, RRP12, SAP18, LSM7, WDR12, TRAIP, DHPS, PPP4C, RPS28, GTF2B,
TRAPPC8, COPS4, EIF2B3, PSMC5, VPS13D, RPP14, BUB1B, NSF, UBE2M, MTBP, DDX42, COPE, TNPO3, GTF2A2, HEATR1, CNIH4, TTI2, FBXO5, CKAP5, CTDP1, XRCC3, PTPMT1, ATP2A2, LSM8, CENATAC,
SNRNP27, GTPBP4, PDCD11, NIFK, NAA15, PGS1, CCT2, ALG11, RPLP0, ECD, BORA, PTPN23, SUPV3L1, IPO9, KATNB1, DCTN5, RNMT, PFDN1, TELO2, IARS2, TTC27, RPS17, PRMT1, POLE, GSPT1,
NUP93, PAM16, SRSF11, RPAP1, VARS1, DNM2, SEC61A1, SRP72, NOB1, PSMA4, TRAPPC3, EXOSC4, EEF1A1, ELP1, RIOK1, VHL, IMP4, PHB2, RABGGTB, PSMA7, POLR3F, RPL38, PHB1, BYSL, PMPCA,
IPO7, GNB1L, NOP2, NLE1, RPP30, FIP1L1, VPS41, UBA3, RPS27A, GNL2, SLC7A6OS, HSPD1, WDR55, TAF10, PRPF3, BCLAF1, NELFA, ATL2, PLRG1, ISCU, AFG2A, NUP205, GINS3, CENPA, DYNC1H1,
SSU72, NUP85, PTBP1, MNAT1, COPB2, NSMCE3, GRB2, WDR24, URI1, SCFD1, MED17, PPA1, RPL36, ZNF830, TUT1, GINS4, TICRR, CCDC86, DDOST, RAD51, TARS2, GTF3A, COPS5, PPP6C, PSMC3,
COG3, RPS13, GPN3, CIAO2B, SPC25, RBM39, EIF4A3, CCNL1, RPL7, RPL31, TBCC, WARS1, RBBP5, OIP5, DMAP1, EPRS1, SSRP1, NUP88, METTL14, EIF5A, RBM48, GAPDH, SMARCB1, NHP2, PPP2CA,
CDC6, POLR1A, CCNH, POLR2G, TPX2, PSMG2, XRN2, DHX15, KRR1, RPL13, STX5, SNU13, RPS14, RPL15, TAF7, MRPL53, SMG1, ARIH1, RBM17, PPP1R2, PPP1R12A, SRP54, MTPAP, MRPL43, POLR1F,
ATP6V1A, U2AF1, DDX54, CFLAR, LSM6, TRAPPC11, MRPL38, GUK1, ALG1, ZBTB11, PABPN1, MED26, SEC13, HNRNPU, GARS1, RPS3A, PFDN6, COPS3, NOTCH2NLA, GPS1, NMT1, PDAP1, RRS1, SRSF1, ARCN1,
HJURP, SASS6, CFAP298, GEMIN4, RAE1, CINP, NOC4L, RBM8A, EIF3I, NPLOC4, USP8, WDR3, WDR5, SF3A3, KRI1, TONSL, SMC4, YPEL5, SNRNP70, OSTC, DYNC1I2, VIRMA, SNRNP40, NCAPG2, ZBTB35,
PRPF4, ABCF1, UBA2, STRAP, CRNKL1, PRIM1, USP7, CDIPT, PPA2, ST20-MTHFS, MCM2, SF3B2, SRRM1, NMD3, MED6, EXOSC10, PSMG3, COPZ1, POLR2K, CLP1, BRIX1, MRPL10, MRPS11, CCNB1, CHCHD4,
MRPS21, FOXD4, ERCC2, INTS4, NFYC, PPIL1, ELAC2, POLR1E, UFD1, H2BC11, FMC1-LUC7L2, CHD4, NCAPD2, ADAT2, POLG2, EIF3D, PSMB2, ACTL6A, NOL6, DCTN3, WDR26, SYMPK, PFDN5, SRP14, NOP14,
ZNF407, TUBA1C, MCM4, INTS10, CUL1, RPS24, ARF4, RTTN, UPF2, PLK4, MED22, POLD1, EIF4G2, PRC1, RBM19, DCLRE1B, KIN, DDX23, DDX24, MCM6, RPS18, EIF4E, DDX10, RPTOR, NVL,
CPSF2, CIAPIN1, FXN, SON, WBP11, SLC25A28, PSMD11, MMS19, SRSF6, FEN1, PHAX, SKP2, HNRNPM, RBMXL1, NRDE2, NCBP1, SURF6, ACTR10, SNAPC3, DDX59, EEF1B2, ATRIP, INTS7, HNRNPH1, EMC3,
NAF1, SNRPG, DDX51, ATF4, DNAJC11, EXOSC7, RPS15, THOC3, PI4KA, MRPL16, CPSF3, UBE2D3, PLA2G10, PSMC2, EXOSC2, TSG101, IARS1, RAD51D, ENO1, EMC7, EFTUD2, MRPL4, BMS1, POLR2F, HINFP,
PCID2, INTS1, ACTR1A, MOCS3, PKMYT1, EIF3M, BOP1, MRPS34, VPS18, SRSF10, WDR1, DICER1, TBCA, ZNF207, TEDC1, LSM4, CHAF1A, GTF2H4, PABIR1, RNF8, VMP1, SART3, TRAPPC5, ESF1, BAP1,
RGPD6, SARS2, TARDBP, EBNA1BP2, TPR, UPF1, SNUPN, ABCE1, MRPL23, RARS2, NCAPD3, POLA2, MRPL27, CRLS1, SMNDC1, DENR, ILF2, CDC73, BRD4, NDE1, CDC42, ILF3, MFAP1, SMN2, MRPS16,
MIOS, SRFBP1, CACTIN, GNL3, SYF2, AKIRIN2, URM1, NRF1, EXOSC5, RPN1, POLR1H, EIF2B2, NUBP2, ZMAT5, IPO13, ZBTB17, EWSR1, SACM1L, EXOSC3, WDHD1, GTF3C1, NUTF2, NUP98, MARCHF5, RPL6,
COG4, NDOR1, SBNO1, LAMTOR4, EIF3F, MAD2L1, PRKRIP1, IK, OR4F4, RPAP2, PPAN, GEMIN6, MRPL33, MRPL20, TOPBP1, GTF2A1, KANSL3, SEM1, MRPL55, ZC3H18, MED18, RINT1, YRDC, YJU2B, MRPS5,
UBE2I, EEF1G, EARS2, ALG14, ZNF492, CCT8, MYBL2, VMA12, RBM28, SETD1A, VARS2, BRF1, MRPL34, LSG1, POP7, RPL23A, PPARGC1B, MRPL18, TEX10, IFITM3, NAA20, RBBP8, FAM25G, SUGP1, ISY1,
BANF1, DDX18, DCTN2, CDC37, GTF2F2, KRTAP4-2, EXOSC1, MBTPS1, BRAT1, SGO1, ANAPC1, PAF1, SRP19, INCENP, DNAJC9, RPL28, CSTF3, SUPT16H, MYBBP1A, TAF5, POLR1B, TAF8, CTR9, CSTF1, PPP1R8,
EEF2KMT, SMC3, PARS2, EIF2B1, SPCS2, MRPL35, TTC4, MEPCE, RPL18A, TBCD, CENPE, ZNF574, MED19, DPH3, RANGAP1, CHMP7, SNRPD3, PRPF40A, SNIP1, TUBG1, MCMBP, RRP15, NAT10, YAE1, EFL1,
RPRD1B, WDR73, SGF29, CCAR1, MRPL32, YEATS4, BUD13, SNF8, CUL2, HNRNPC, TTF2, TTK, AHCTF1, DIS3, POTEG, VPS33A, AURKA, CMTR1, CSE1L, CCT5, NOM1, SMARCE1, HAUS6, PRRC2A, KCMF1,
UBAP1, HECTD1, MRGBP, PSMC6, UBE2H, SMG5, MRPL14, POLR3D, PTCD3, PTAR1, SETDB1, RFC5, PRELID3B, E4F1, EP400, TRMT5, LTV1, SNAP23, PELO, RBBP4, CTU2, H2BC6, ISG20L2, AAMP, KMT2D,
PES1, RPN2, RPL37A, SNAPC4, THOC5, H2BC13, TTC1, RPSA, XRCC2, HYPK, URB2, PIK3C3, CDC25A, MIS18BP1, TICAM2, MRPL49, EEF1E1, CEP131, VPS37A, PSMD12, KCNJ12, AARS2, GTF3C6, GTF2E2, MIS12,
RBM42, GOSR2, MRPS6, PAXBP1, MRPS10, MED4, POT1, TUBB8, ESS2, MPHOSPH10, GFER, TWNK, MCM3AP, TSEN54, SYNCRIP, PNPT1, AGAP6, CYP2A13, ANKRD20A2P, RPLP1, TUBGCP4, C19orf53, RNPS1, LAMTOR3, RIOK2,
RPL34, EIF4G1, CAP1, PREB, SNRPC, TOP3A, GRWD1, CFAP20, AP2S1, MAU2, TTI1, NDC1, TFB2M, CRKL, MRPL39, TIPIN, RBBP6, SLU7, ARHGEF7, HARS2, SKIC8, ACTB, SFSWAP, TXNRD1, PYROXD1,
RTRAF, CYC1, NUP107, KAT5, GET4, ZC3H8, TPT1, U2SURP, PSMD1, HSCB, ELP2, NUP153, TEDC2, CDK11A, CCDC174, DSN1, NOL8, POLD2, RNASEH2C, UTP23, LSM11, DNAAF10, BDP1, GMNN, PSMG1,
FAM86B1, FANCF, CHCHD1, NAPA, TGS1, NPIPA1, INTS14, TUBGCP6, NXF1, LARS2, KAT8, HAUS4, AFG3L2, PPP1R15B, PPIL4, SLC25A26, PGAM1, ANAPC15, UBA5, DDX11, AQR, BCL2L1, YTHDC1, HUS1, SEC61G,
RPS7, ARPC4, ACTR6, ATP6V1E1, AQP7, PABPC1, ORC4, NAA50, MST1, USPL1, SPDL1, NAA25, MED9, NUP214, KDM2A, STX4, NDUFAF8, NDUFS5, TOE1, E2F6, STRIP1, INTS15, RPF1, FNBP4, HAMP,
RRP1, NUDT4, MLST8, HLA-C, ZNF816-ZNF321P, TBL3, NRBP1, STIL, PTPA, KIF14, MRPS30, NBAS, TSC22D2, RPS2, GEMIN7, ATP5MF, DDX20, KDM8, POLR3C, HMGN2, GGTLC2, NCAPH2, NFYB, DBF4, PDE4DIP,
CEP135, YY1, RTCB, PKM, NUBP1, ABCB10, CEBPZ, GJA3, PNKP, UTP18, PPP2R3C, MRPL12, RRP7A, PSMC4, DNAJA3, NDUFB6, ZNHIT3, EPOP, TUBGCP3, KRTAP5-7, VPS51, RMI1, SRRT, NOL12, POLG,
TAF1B, NELFE, OLFML3, RAC3, PWP1, FDX2, DHX16, ZNF317, MED7, MRPS22, CDCA5, GTF2E1, FARSA, ICE2, KLF7, FNTA, EIF6, TOMM20, PPIH, GBF1, NSMCE4A, SLC35B1, PPY, GOLGA8K, RRN3,
GFM1, 729574, NUDCD3, FDXR, ANLN, RTF2, HAUS8, DDX6, EMC1, CEPT1, SART1, DNAJC8, GAR1, GRPEL1, SEC16A, RPL7L1, CYCS, LRRC37A3, TUBGCP5, SKA3, CPNE7, POLRMT, LCE1C, NUP62, HES1,
HGS, ZNF559, EXOC1, RPS27, DR1, RUMY2, TIMM22, RTEL1, WDR83, ANKRD49, RPS5, CNOT9, PPRC1, ACIN1, GLE1, PRORP, NFRKB, CDK6, KRABD5, ZFP69B, GTF3C5, OR1D2, WDR70, SYS1, ZNG1B,
CCP110, OR2T29, WDR46, MRPL15, C1orf74, EXOSC9, TIMM9, INS, NOL7, IPO11, ZNF236, RPL29, LENG8, CENPH, RPE, SMG7, POP1, IFT70A, BRK1, CEP85, ZNF468, CXXC1, SDHD, TSEN2, CPSF6,
KRTAP10-9, ANAPC13, NUP155, PSMD2, EIF2B4, H2BC4, MRPL28, MRE11, CCDC59, TIMM44, UQCRH, CWF19L2, PDCD6, EXOC3, COX17, GCN1, CCDC78, MZF1, UFL1, FANCA, RPL36AL, EIF3L, CFDP1, IFITM2, INTS8,
MRPS18B, XRCC5, OTOP1, ALYREF, TUBE1, NPAT, PCYT1A, DDX27, JAZF1, H2AC4, ABT1, ZNHIT6, UTP11, HNRNPL, ODR4, MED21, COX15, SNRNP35, ICE1, GATA3, FBXO7, EXT1, ATP1A1, SPRR2G, COPS8,
NUP160, IPO5, KRTAP19-3, LARS1, POLR3E, ZNF511, METTL3, ALG1L1P, TUBB4B, TRA2B, RBAK-RBAKDN, GTF3C4, NBPF3, VPS28, TSPYL5, PPP6R3, NSA2, ORC1, COG7, SRP68, MYO1H, NDUFAB1, TFIP11, PPIE, MZT1,
MRPS12, TPP2, RREB1, OR11H1, RNF40, NPIPB5, FITM1, USP10, PTDSS1, POLR2H, ZNF629, PSTK, TMEM258, BUB1, STAT5A, PTPN11, GET1, PPIA, RBM4, MRPS9, EIF4B, MRPS35, DOLK, MRPS25, SPATA31A6,
NPB, CDC40, C9orf78, ATP6V1D, PSMD8, NOL11, CCNK, COG8, SLC35B2, MRPL17, RCL1, ERCC4, ATP6V1H, SRCAP, PPP1CA, ATP5F1D, PFN1, FARS2, PIK3CA, GTF2H2C, UBE2L3, TBP, SMC5, COX7C, PNN,
MRPL54, H2AC20, TRAF2, SIN3A, GTF3C2, RPS19BP1, MCM3, BRIP1, MRPS27, FLII, CCT6A, NOP53, PSMB1, SLC25A3, DPH2, HAAO, MRPL41, SF3B6, MOG, MAGOH, CTNNBL1, CEP192, RPS23, RCOR1, COX5A,
TNNT2, MTRNR2L8, WDR48, MRPS24, DTYMK, WDR86, TP63, SPRTN, MFN2, CENPT, TPI1, NDUFS3, CDK2, FAAP100, ZFC3H1, RAD17, DNAJA1, LINC03124, RNASEH2A, H3-3A, TP53RK, TBL1XR1, ZCRB1, TMED2, DDX1,
AURKAIP1, EXOC4, TIMM13, ZNF687, NUP54, METTL1, RNF31, TLN1, NOPCHAP1, BRCA2, MDM2, TADA3, ZNG1C, SREBF1, KIF18B, GRHL2, HSPE1-MOB4, MAT2A, GSTT2B, RPAP3, ZC3H11A, MED10, CMPK1, THAP11, MYO15A,
CTU1, TXNL4B, NUMA1, PPIL2, ARF1, OR7A17, CNTROB, ZNF254, ANAPC5, CENPC, GOLGA6L1, NAA35, FTCD, METAP2, C1QBP, MRPS18A, TSFM, VEZT, SNAP29, CAPN9, IER3, PTTG1, COQ4, MRPL45, TBCE,
TRNAU1AP, CADM4, DLG1, CHTF8, GOLGA6B, MRPL40, CKAP2L, NDUFA8, LTB4R2, AHCY, PDCL, REV3L, TFAM, H2AC12, MRPL48, PHF12, RPL17-C18orf32, UCHL5, SP1, PPP1CB, FANCI, DIMT1, ARGLU1, TPM4, DAXX,
NCAPH, SDAD1, CYS1, COQ5, NOC2L, NFKBIE, HEMK2, ARGFX, CBX1, KIFC2, SRP9, LTBP3, VCPIP1, RPF2, GTF2H1, TMEM41B, DNMT1, KLHDC8A, LAMTOR2, RHOQ, SIGLEC14, GPR179, THG1L, SPTLC1, BARD1,
TEN1, CIT, RNASEK, UBR5, BANP, KNTC1, CCDC9, ZNF676, NCKAP1, POP4, TAF1D, C1QTNF4, ZNG1E, MRPL2, FBLIM1, ZMYND8, NHLRC2, NDUFA11, MRPS7, H2BC14, SMC6, PRODH2, ACOT12, DPY19L2, UQCC2,
C16orf86, INO80, CR1L, ANKRD36, TUBD1, RAB7A, KLC2, RPP38, MRPS18C, SRPRA, USH1G, EIF4EBP1, IGSF3, RABIF, RC3H1, WBP1, TERF1, DPH6, ADAT3, SAMM50, RNH1, TFDP1, SLX9, PDCD7, SKA1,
TRMT6, OR4F21, TRIM49C, RNF20, PTK2, PRKRA, MAPRE1, BCL2L2, MSTO1, COG2, YEATS2, CACNB3, ISCA2, VAC14, CLSPN, SP2, PNO1, PET117, BTF3, CRIPTO, MRPS14, ANKRD11, ZNF469, TRIT1, FRG2,
RICTOR, OR1E2, PYM1, RARS1, THOC6, CHMP1A, MED29, HMGA1, H3C13, PRDM10, MRPL13, PRR22, ACTR1B, TMEM127, HCRTR1, DDX46, RTKN, MRPL37, GOLGA6A, MRPS26, SCD, FOXM1, XRCC1, GADD45GIP1, ADRM1,
RTF1, NUP35, YPEL1, WDR25, SPDYE1, NOLC1, CCDC6, PRAMEF5, SINHCAF, KIFBP, SEC63, SCO1, SETD2, PSMB7, CENPF, UQCRC2, PALM2AKAP2, ATR, SKP1, WDR33, WSB2, EPN3, MRPL36, PSMC1, EXT2,
GOLGA6L10, LAP3, DPH1, KIF2C, HNRNPR, SLX4, TUBA1B, COX11, WHAMM, PDK2, ZSWIM7, VPS35, PDCD5, KIF15, MED24, TREML2, UQCRFS1, LIN54, CCDC137, MRPS2, LCMT1, KRTAP21-1, CRYBB3, WTAP, FGFR3,
TFPT, ATP5F1E, RFFL, DRAP1, REXO2, TIMM29, NDUFS8, UTP25, KLF5, QRSL1, NSL1, PTCD1, HSP90B1, DOHH, COQ2, PPM1E, TCOF1, RNF4, MRPL22, PXN, RAD51C, KRTAP10-1, EMC4, BCAR1, CCDC144NL,
TAF3, GMPPB, UNC45A, METTL17, TULP1, ELP4, ZNF442, CAMLG, PPP2R2A, ZSCAN20, UPF3A, SDC1, KANSL2, LENG1, ATP2B4, DDX19A, USP37, USP17L5, WDR4, LRRC37B, OR5K2, SPG21, COPS2, OR4K1, NPM1,
ADSL, MKRN1, GLRX5, CAPRIN1, CSNK1A1, DROSHA, RHPN1, PDPK1, ARPC3, SRRM2, VRK1, ATP6V1C1, SGPP1, UBE2Z, PCMTD2, CDCA3, MRPL9, TAF2, POU5F1B, LST1, PRR5-ARHGAP8, NDUFB7, PPM1J, RNF14, LPA,
SEC61B, PPP1R11, ARPC2, ZNF780B, SAP130, RBM33, ORC5, SPINT2, CLPS, TVP23C, RMI2, FANCM, SNRPB2, NUCLEOLIN, MTG2, FAM32A, C12orf56, PSME1, TBC1D28, DCTN4, ADAMTS7, BTBD9, SETX, TUSC3, SLC7A5,
AATF, EAPP, TRMT10C, JMJD6, SAMD4B, LIN52, CHTOP, NKAPD1, RHEB, SLC25A10, MED28, ANKS6, SFR1, INO80B
